Gene list: Genes Down-Regulated In Expression In HSALR 20B Myotonic Dystrophy Mice Treated With ASO 190401 Vs WT Mice GSE38962
Species: Mus musculus
Database: Enrichr library HDSigDB Mouse 2021
Study: GSE38962
Set type: gene signatures collected for Huntington's disease research
Resource: https://www.hdinhd.org/

Genes (99):
Abca9, Acsm3, Actc1, Actn4, Adamts2, Add3, Akap12, Angptl1, Ankrd23, Anxa3, Aoc3, Apod, Aqp7, Bmp1, Bmper, Cavin3, Ccdc80, Cd248, Chst7, Clu, Cmtm3, Col15a1, Col18a1, Col3a1, Col5a1,
Col6a1, Col6a2, Csf1r, Cxcl12, Dab2, Dcn, Dkk3, Dram1, Enpp2, Fstl1, Gpc3, Hp, Hs3st1, Htra1, Igf1, Igfbp4, Igfbp7, Itga11, Kcnab1, Kcnf1, Kdelr3, Lat, Loxl1, Ltbp4, Marcks,
Mars1, Mdh2, Mfap5, Mgst1, Mmd, Mmp2, Ncbp3, Nid1, Nid2, Nnat, Ntrk2, Pah, Pcolce, Pcsk2, Pfn1, Plvap, Pmp22, Pon1, Psat1, Rab3d, Rarres2, Reck, Rfxap, Rgl1, Rnf144a,
Septin8, Serping1, Slc24a3, Slco2b1, Smyd2, Sncg, Sparc, Spata24, Spon2, Srpx2, Sry, St6gal1, Svep1, Sytl2, Tcf7l1, Tiam1, Timm10b, Tmem45b, Tnfsf13b, Tpm3, Tpst1, Tuba1a, Vgll4, Vim
